# Procarbazine-27 mg/kg in Water-Rat-Liver-5d

Organism: Rattus norvegicus
Source: Enrichr library DrugMatrix
Set type: genes differentially expressed in rat or human cells and tissues after a compound
Resource: https://ntp.niehs.nih.gov/drugmatrix/

Up-regulated or higher (289):
A2m, Acaa2, Acadm, Acox2, Acsl4, Actr10, Adhfe1, Adi1, Auh, Ahcy, Akap4, Akr1c14, Akr7a3, Alb, Aldh6a1, Ammecr1l, Amy2-ps2, Ang, Apcs, Apoa2, Apoa5, Apoe, Arf4, As3mt, Asgr1,
Atg12, Atp5f1a, Atp5f1c, Atp5mc3, Atp5pb, Atp6ap2, Atp6v0b, Atp6v1f, Babam2, Bcap31, Bri3, Btf3, C13h1orf115, C1galt1c1, C1qbp, C2, C4bpb, C5l1, Ccl22, Ccl6, Ccs, Cd63, Cdc42, Cdh1, Cdk11bl1,
Cdo1, Cela1, Cept1, Cfi, Chmp5, Churc1, Cib1, Cisd1, Cks1b, Cldn3, Clps, Clta, Cmbl, Cnot10, Cnppd1, Commd5, Comt, Cops4, Cops9, Cpa1, Cpb1, Cpb2, Cpq, Cpt1a, Cr1l,
Cstb, Cth, Ctrl, Ctsf, Ctsh, Cxxc5, Cyb5a, Cyp1a2, Cyp2c6, Cyp2e1, Cyp3a18, Cyp3a23-3a1, Cyp7a1, Ddx27, Decr1, Depp1, Dhtkd1, Dio1, Dnaja2, Dnajb9, Dpys, Dusp11, Ei24, Eif2s2, Eif4e,
ELA2, Emc3, Enpp2, Ephx1, Ephx2, Erap1, Erlin1, Exosc5, F5, Fabp7, Farsb, Fbxo9, Fkbp11, Fmo1, Fmo3, Fndc3a, Ftcd, Fth1, Gars1, Gch1, Gemin6, Gjb1, Glul, Glyatl2, Gnpnat1,
Golga7, Grpel1, Gsr, Gstm1, Gsta3, Gstt3, Gtf2h5, Hacl1, Hadh, Hao2, Havcr1, HIAT1, Hibadh, Higd2a, Hp, Hprt1, Hsd17b2, Hspe1, Icam1, Inmt, Itih4, Jade1, Pnp, Krcc1, Lamp1, Lamtor2,
Lcat, LOC494529, LOC679725, Lrpprc, Lsm5, Lypla2, Lyplal1, Maf, Man1a1, Marchf6, Mat2b, Mbl1, Mgmt, Micos10, Mpc1, Mphosph8, Mrpl17, Mrpl41, Mrpl43, Mrpl53, Mrps30, Mrps33, Mrps35, Mrps7, Ndfip1,
Ndufs2, Nfe2l2, Nipsnap1, Nipsnap3a, Nlgn2, Npm1, Nqo1, Pabir1, Pacc1, Pbld1, Pcbp1, Pla2g1b, Plau, Plekhb1, Plpbp, Plpp5, Pnpla2, Pc, Pold4, Pon1, Ppcs, Prdx1, Psma5, Psma6, Psmb4,
Ptpn11, Ptpn21, Pxmp4, Pyroxd2, Rab5if, Rack1, Ran, Rbbp7, Rbis, Rcl1, Rdh16, Retreg1, RGD1564906, Rheb, Rida, Rmnd5a, Rnase4, Rnf128, Rnf181, Rnls, Rnpc3, Rpl10, Rpl18, Rpl35a, Rpl39,
Rpl6, Rps17, Rps20, Rps3a, Rps6, Rps8, Scp2, Sds, Sec11a, Sec23b, Selenof, Selenoh, Serp1, Serpina10, Serpina3c, Serpina7, Sfr1, Skap2, Slc10a1, Slc30a9, Slc37a4, Slc38a3, Slc40a1, Slco2b1, Smpdl3a,
Snrpel1, Sorbs1, Spp2, Stard7, Stbd1, Stradb, Sub1, SULT1C1, Sult1e1, Sycn, Tars1, Tbca, Tceal8, Tcp1, Tgoln2, Timm10, Timm8a1, Tmem11, Tmem183a, Tmem256, Tram1, Trappc13, Tspan12, Uba2, Ube2b,
Ufsp2, Ugdh, UGT1A6, Upb1, Use1, Uxt, Vdac2, Vegfa, Vmp1, Vps29, Wbp2, Zc3h15-ps3, Zfand6

Down-regulated or lower (311):
Aadac, Abcb6, Abcc6, Abcf1, Acad8, Acadl, Acads, Acadvl, Acly, Acp2, Acsl1, Acsl3, Acss2, Acta2, Acyp1, Adh1c, Adipor2, Adra2b, Adtrp, Agpat2, Agxt2, Aif1, Ak2, Akr1a1, Akr1d1,
Aldh3a2, Amfr, Anapc2, Apoa1, Araf, Arap1, Arf5, Arhgef19, Asic3, Tat, Atp13a1, Atp5po, Avpr1a, Azgp1, Baat, Banf1, Bckdhb, Bkgd, Bsg, Btg2, C1qa, C1qb, C3, C4bpa, C9,
C9h2orf69, Canx, Capn15, Cavin3, Cbs, Ccdc47, Cd302, Cdc50a, Cideb, Col18a1, Cp, Cpn1, Creg1, Creld2, Crem, Crot, Csad, Csrp1, Ctdsp1, Cxcl12, Cxcl9, Cyp2a2, Cyp2c22, Cyp2f4, Cyp4f6,
Ddc, Dgat2, Dhrs1, Dnajc15, Dnajc3, Dnase1l3, Uox, Dpp4, Dus1l, Dusp2, Dusp3, Ebp, Eef1b2, Eef2, Eif4g2, Emc10, Enpep, Enpp3, Erp29, Ethe1, F10, Fabp1, Fads1, Fahd2a, Fasn,
Fbp1, Fbxw5, Fcna, Fdft1, Fetub, Fgb, Fh, Flna, Fos, Furin, G0s2, G6pc1, Gadd45a, Gamt, Gbe1, Gc, Gck, Gda, Gdi2, Ghdc, Gldc, Gls2, Gnmt, Gsta2, Haao,
Hal, Helz2, Herpud1, Hhex, Hmga2, Hmgn1, Hrg, Hsd17b6, HSD3B, Hspa5, Hspb3, Idh3g, Idi1, Ier2, Inhbe, Insig2, Isca2, Jun, Katnbl1, Kcna2, Kdelr2, Khk, Kmt2b, Lamp2, Ldha,
Ldhal1, Lhpp, Lipc, LOC100125365, LOC120101643, LOC366772, Lrp1, Macrod1, Map2k5, Mgat3, Mgat4b, Mgst1, Mif, Mpp1, Mrfap1, Mrpl15, Mrps23, Mrps5, Msmo1, Msrb1, Mtarc1, Mvd, Mvk, Myh9, Naxe,
Ndufa3, Ndufb8, Nedd4, Net1, Nherf1, Ninj1, Nnt, Notch2, Npc2, Nptxr, Nr1h3, Nr1h4, Nrep, Nsdhl, Nt5e, Orm1, Osbpl9, Osgin1, P4hb, Pah, Papss2, Pck1, Pdia3, Pdia4, Pecr,
Peli1, Pemt, Perp, Pgap6, Pgk1, Pgrmc2, Pitpnb, Pkig, Pklr, Plbd2, Plekhf1, Pmvk, Pnrc1, Ppa1, Ppp1r3c, Ppp4r3a, Prdx2, Prelid1, Prodh1, Prodh2, Prph, Psmb3, Psmc2, Psme1, Pts,
Pttg1ip, Rab38, Rai14, Rarres2, Rbm8a, Rbp1, Rbpms2, Rcbtb2, Rdh11, Reln, Retsat, RGD1309362, RGD1565157, RGD1565889, Rnaset2, Rpl10a, Rpl32, Rps15, Rrp7a, Samm50, Sar1b, Sars1, Sdf2l1, Sdhb, Selenow,
Septin9, Serpina3m, Serpind1, Serping1, Sert1, Sf3b2, Shmt2, Sigmar1, Slc22a1, Slc22a18, Slc22a7, Slc25a25, Slc25a30, Slc34a2, Slc39a4, Slpi, Smad5, Smpd1, Sod1, Sparc, Spon2, Sptbn1, Srd5a1, Ssx2ip, Stac3,
Stard10, Stmn1, Stt3b, Sult1a1, Sult2a1, Sumo3, Swi5, Tagln2, Taldo1, Tfrc, Tln1, Tln2, Tmbim6, Tmed7, Tmed9, Tmem14c, Tmem176a, Tmem97, Tmpo, Tollip, Tpt1, Tsc22d1, Tsku, Tst, Tubb4b,
Txn1, Ubl3, Ubqln1, Ugp2, Ugt2b15, Urah, Usp18, Vkorc1, Vps51, Vtn, Zfp36l1
